# Brd2 Myc Programs Osteoclast GSE160834 3

Organism: Mus musculus
Source: Enrichr library RNAseq Automatic GEO Signatures Mouse
Set type: genes differentially expressed between conditions of a GEO RNA-seq study

Up-regulated or higher (250):
Grina, Itpka, Neu1, Fzd5, Akr7a5, Ngly1, Pkd1, Sidt2, Cdh24, RP24-560O24.2, Cd82, C9orf72, Nek3, Rad54l2, Coa7, Cemip2, Dusp16, Xpc, Avl9, Stat3, Blvrb, Rab20, Pim2, Hic2, Isyna1,
Dennd11, Gm15280, Rnf19b, Mpzl1, Elk1, Tmem201, Atp6v0a1, Mycn, Hps1, Icam1, Ern1, Frmd6, Map2k2, Kif1b, Tmem181a, Snap47, Cd209c, Puf60, Lrp11, Fstl1, Strada, Adck2, Srd5a1, Itsn1, Hid1,
Sgcb, Inpp4a, Pkp2, Nfkb2, Srgn, C2cd2l, Tnip1, Hgsnat, Ulk1, Nfkbia, Hmga1, Sir2l1, Gas2l1, 3000002C10Rik, Fmo5, Pbxip1, Mboat7, Prss16, Ppp1r13l, Kremen1, Serinc5, Cnnm4, Rab3ip, Traf1, Ezr,
Abca5, Ahi1, 1810055G02Rik, Cyria, Nxn, Gm20422, Dguok, Ftl1-ps2, Ttc19, Pgm3, Scap, Hexim1, Ccdc112, Ier5, Btg2, Hmga1b, Klf2, Ube2o, Gpcpd1, Sgf29, Ftl1, Dact3, Entpd4, Apobec3, Myo6,
Nr4a3, Slco4a1, Trp53inp2, Zfp672, Ccl4, Mknk2, Cited2, Trim3, Tmem150a, Pard6b, Rhbdf2, Birc2, Pex7, Chpf, Gm26566, Zfp516, Nabp1, Cd84, Atp6v0c, Tspan31, Nupr2, Fam222a, Ehd1, Oaz2, Pld3,
Kcnc3, Tspoap1, Ppp1r13b, Sowahc, Natd1, Cadm4, Gxylt1, Ctr9, Ppard, H2-K1, Tob1, Otud3, Sema6c, Pip5k1c, Ercc5, Syap1, Usp22, Ccnyl1, Or2y7, Ccm2, Nherf1, Lcmt2, Slc11a2, Gfod1, Gm12537,
Nrg1, Dcun1d2, Azin2, Nod2, Cdc42ep2, Aplp1, Chchd7, Rffl, H3f3b, H2bc4, Cd164, Bcar1, Snx14, Rnd1, Limk2, Cyb5r1, Mlst8, Hspa5, Ttyh2, Carhsp1, Hip1r, H2ax, Glcci1, Znrf1, Atg2a,
Wars2, Cd40, Hmgxb3, Angel1, Sptan1, Homer1, Psd, AW822252, Bbln, Cbx7, Tex2, Ddx59, Tm9sf4, Aplp2, Ddx54, Arid5a, G430049J08Rik, Psmd8, Fam171b, Wsb2, Icam5, Chd9, H3c14, Habp4, Tulp3,
Fas, Slc25a30, Pnpla2, Stk40, Cd320, Agrn, Clcn4, Slc37a3, Rras2, Cdk18, Pnrc1, Rraga, Daam1, Dgke, Larp1b, Klhdc7a, Nfkbie, Slc25a33, Tent5c, Tesk1, E2f5, Casp6, Clpb, Cdon, Upf3a,
Rab11fip1, Usp20, Adck5, Sgtb, Serpina10, Brd2, Stx11, Diablo, H2ac25, Mknk1, Als2, Pex16, Procr, Wdr47, Ninj1, H1f2, H1f0, Relb, Psmd3, Snapc1, Gm21854, Susd6, Mxd1, Tgoln1, Uros

Down-regulated or lower (250):
2510009E07Rik, 9930022D16Rik, A930018M24Rik, Abca1, Ablim1, Ahnak, AI607873, AIM1, Amz1, Angpt2, Angptl2, Ankrd33b, Ankrd55, Apol9a, Arhgap24, Arhgap25, Arhgef6, Arl11, Atg9b, Atp8b4, Bcar3, Bcl6, Blnk, Bmf, Bsn,
Btk, C5ar2, Cacna1d, Calcrl, Card11, Carmil1, Casp1, Cav2, Cbfa2t3, Ccr1, Cd101, Cd180, Cd28, Cd300lf, Cd33, Cep250, Cimap1c, Clec4a3, Cmpk2, Cnksr1, Col15a1, Cped1, CR936839.1, Csprs, Cxcr3,
Cyp2s1, Cysltr1, Cytip, Dab2, Ddx60, Dglucy, Dhrs9, Dhx34, Dlg3, Dner, Dtx3l, E2f2, Eif2ak2, Enc1, Endod1, Eps8, Ermap, Etv1, Evl, Eya4, Fam13c, Fam167b, Fblim1, Fcgr1, Fcrl1,
Fgd2, Fgd4, Fhad1, Frmd4a, Frmd4b, Gask1b, Gbp9, Gcnt1, Gfi1b, Gja1, Gm10384, Gm20056, Gm8369, Gnat3, Gpr176, Gpr179, Gpr183, Gpr35, Gpr85, Gvin-ps2, Gvin2, Hdac9, Hmga2, Hoxb7, Hpgds,
Htr1b, Hycc2, Icos, Ifi203, Ifi47, Ifit1, Ifit2, Ifit3, Ifit3b, Igf2bp2, Igsf6, Il18, Il18rap, Il1rl1, Il7r, Irag2, Irf9, Irgm1, Irgm2, Itga4, Jaml, Elk3, Kif5c, Kitl, Klf4,
Klf6, Klhl23, Klhl41, Klhl6, L3hypdh, Lamc2, Lgalsl, Lhfpl2, Lifr, Lpar5, Lpxn, Lrrc8b, Lrrc8c, Lrrk1, Ly9, Mast4, Mdfic, Mef2a, Mgam, Mmp19, Mndal, Mta3, Mvb12b, Mx2, Myo1f,
Ndrg4, Nhsl2, Nhsl3, Nlrc3, Nlrp1b, Nol4l, Nostrin, Nqo2, Nr0b2, Oit3, P2rx6, P2ry10b, P2ry12, Parp12, Parp14, Parp9, Pdlim2, Pianp, Pid1, Pkib, Plau, Plcb2, Pparg, Ppcdc, Ppfia4,
Pram1, Prtg, Prune2, Pstpip1, Ptafr, Ptpro, Tns1, Rab32, Ranbp3l, Rasgrp3, Rcbtb2, Rftn1, Rgs1, Rgs2, Rigi, Rnasel, Rnf144b, Rtp4, Rufy1, Rxra, S1pr1, Samd9l, Scd1, Sema4d, Sema4g,
Sema5a, Sla, Serpinb6b, Serpinb8, Serpinb9, Sh2d3c, Slc2a3, Slc7a14, Slfn8, Smco3, Smim30, Snx10, Sp110, Spef1l, St18, St6gal1, Syne1, Tcam1, Tgfbr1, Ticam2, Tifa, Tlr13, Tlr3, Tlr4, Tlr7,
Tlr8, Tm4sf19, Tmem106a, Tmem144, Tmem204, Tmem26, Tmem268, Tmem71, Tnfrsf26, Tnfsf13b, Tnfsf8, Traf3ip3, Trim12c, Trim30a, Trpm1, Usp18, Usp2, Vegfc, Vipr1, Vsir, Xaf1, Xndc1, Zbtb47, Zfp467, Zfyve28

Study: GSE160834
